Organism: Homo sapiens
Source: Harmonizome dataset CMAP Signatures of Differentially Expressed Genes for Small Molecules
Set type: small molecule perturbation
Association: gene-small molecule associations by differential expression of gene following small molecule perturbation
Measurement: gene expression by microarray

Increased expression (100):
AKAP12, ALOX15, AMPD3, ARHGEF28, B9D1, CALCR, CAMK1D, CARD9, CASS4, CD58, CD83, CDC14B, CHRNE, COL4A1, COL8A1, CPN2, CPQ, CYLD, CYP2B7P, DAG1, DENND5B, DRD2, EFS, EPHB2, FRMD4B,
GAB1, GGA3, GPATCH4, GPNMB, GRIK5, GRK2, GRM4, GTF3C5, HOXB9, HSPA6, IBSP, IFI27, IFI6, IFITM1, IFT54, INCENP, INHBA, INHBE, INSR, ITPR2, KLF2, LAMP1, LARP7, LIMCH1, LLPH,
LOC57399, LY9, MAOB, MMP3, MORC1, MR1, MTHFR, NR3C1, OAS1, PDLIM3, PHF8, PIK3IP1, PIPOX, PMP2, PRDM14, PTGIR, RALGAPA1, RASAL2, RBBP4, RHBG, RNF122, RUNX1, SAP30, SCAND2P, SCGB2A2,
SCNN1A, SFI1, SFRP4, SIGLEC6, SIRT4, SLC22A14, SLC48A1, SLC7A8, SMARCD3, SPRED2, SPTBN2, STS, TRIM10, TRIM21, UBA7, VEZT, VPS13D, YIPF4, ZFHX4, ZNF286A, ZNF304, ZNF551, ZNF609, ZNF750, ZNF76

Decreased expression (98):
- ZSCAN31 (zinc finger and SCAN domain containing 31)
- TUBA3D (tubulin alpha 3d)
- MBL1P (mannose binding lectin 1, pseudogene)
- NEUROD4 (neuronal differentiation 4)
- B9D2 (B9 domain containing 2)
- TTC23 (tetratricopeptide repeat domain 23)
- CLCN6 (Cl-/H+ antiporter 6)
- CDK3 (cyclin dependent kinase 3)
- MBTPS2 (membrane bound transcription factor peptidase, site 2)
- PARD6A (par-6 family cell polarity regulator alpha)
- ATAD5 (ATPase family AAA domain containing 5)
- SEMA4D (semaphorin 4D)
- CD79A (CD79a molecule)
- MAP3K2 (mitogen-activated protein kinase kinase kinase 2)
- LARP6 (La ribonucleoprotein 6, translational regulator)
- PEX26 (peroxisomal biogenesis factor 26)
- CTIF (cap binding complex dependent translation initiation factor)
- DUSP2 (dual specificity phosphatase 2)
- TRPC5 (transient receptor potential cation channel subfamily C member 5)
- TUBB2B (tubulin beta 2B class IIb)
- CAMK1 (calcium/calmodulin dependent protein kinase I)
- JMJD4 (jumonji domain containing 4)
- PRB3 (proline rich protein BstNI subfamily 3)
- STAG3L4 (STAG3 cohesin complex component like 4 (pseudogene))
- MUC3B (mucin 3B, cell surface associated)
- OSMR (oncostatin M receptor)
- ETAA1 (ETAA1 activator of ATR kinase)
- KDM7A (lysine demethylase 7A)
- MAP3K8 (mitogen-activated protein kinase kinase kinase 8)
- KIAA0319L (KIAA0319 like)
- LRRC20 (leucine rich repeat containing 20)
- DNALI1 (dynein axonemal light intermediate chain 1)
- ARHGEF17 (Rho guanine nucleotide exchange factor 17)
- KIF13A (kinesin family member 13A)
- ZNF778 (zinc finger protein 778)
- RGS20 (regulator of G protein signaling 20)
- H1-3 (H1.3 linker histone, cluster member)
- LIME1 (Lck interacting transmembrane adaptor 1)
- MFAP2 (microfibril associated protein 2)
- PDE6B (phosphodiesterase 6B)
- UPK3B (uroplakin 3B)
- GALK1 (galactokinase 1)
- OVGP1 (oviductal glycoprotein 1)
- TCTN2 (tectonic family member 2)
- RASSF8 (Ras association domain family member 8)
- STARD3 (StAR related lipid transfer domain containing 3)
- NLRX1 (NLR family member X1)
- FBXW12 (F-box and WD repeat domain containing 12)
- CD3D (CD3 delta subunit of T-cell receptor complex)
- NOL10 (nucleolar protein 10)
- FBXL2 (F-box and leucine rich repeat protein 2)
- FER (FER tyrosine kinase)
- EXD3 (exonuclease 3'-5' domain containing 3)
- GCHFR (GTP cyclohydrolase I feedback regulator)
- PIGN (phosphatidylinositol glycan anchor biosynthesis class N)
- YEATS4 (YEATS domain containing 4)
- TMEM260 (transmembrane protein 260)
- NHERF2 (NHERF family PDZ scaffold protein 2)
- TNKS2 (tankyrase 2)
- PDE6C (phosphodiesterase 6C)
- AKR1C2 (aldo-keto reductase family 1 member C2)
- FGF23 (fibroblast growth factor 23)
- IRF1 (interferon regulatory factor 1)
- TFPI2 (tissue factor pathway inhibitor 2)
- CD79B (CD79b molecule)
- ELOA2 (elongin A2)
- SYNGR3 (synaptogyrin 3)
- BFSP1 (beaded filament structural protein 1)
- ACSL4 (acyl-CoA synthetase long chain family member 4)
- ABHD17B (abhydrolase domain containing 17B, depalmitoylase)
- NEUROD1 (neuronal differentiation 1)
- VASH2 (vasohibin 2)
- ABCC2 (ATP binding cassette subfamily C member 2)
- KRT31 (keratin 31)
- TTLL1 (TTL family tubulin polyglutamylase complex subunit L1)
- PLAT (plasminogen activator, tissue type)
- HDAC11 (histone deacetylase 11)
- RNF170 (ring finger protein 170)
- CWF19L1 (CWF19 like cell cycle control factor 1)
- PLEKHO1 (pleckstrin homology domain containing O1)
- MAST3 (microtubule associated serine/threonine kinase 3)
- CCP110 (centriolar coiled-coil protein 110)
- FKBP5 (FKBP prolyl isomerase 5)
- GPX2 (glutathione peroxidase 2)
- PMEL (premelanosome protein)
- IMPACT (impact RWD domain protein)
- SERPINE2 (serpin family E member 2)
- NPIPB3 (nuclear pore complex interacting protein family member B3)
- DEF6 (DEF6 guanine nucleotide exchange factor)
- MPP3 (MAGUK p55 scaffold protein 3)
- TMEM158 (transmembrane protein 158)
- FURIN (furin, paired basic amino acid cleaving enzyme)
- DDX43 (DEAD-box helicase 43)
- PLCB3 (phospholipase C beta 3)
- AMT (aminomethyltransferase)
- ZNF227 (zinc finger protein 227)
- HSPB6 (heat shock protein family B (small) member 6)
- C1QTNF3 (C1q and TNF related 3)

Set: griseofulvin-4687
